Perturbed factor: ID1 (DataSet_01_118)
Species: Homo sapiens
Database: KnockTF
Method: differential expression after knockdown or knockout of a transcription factor or cofactor; direction is not given

Most changed genes, in the source's order (499):
FRRS1, SYT14, TMEM71, MINAR1, CHAT, CYP1A1, FIGLA, LHX8, HTRA4, C9, DSC1, CPB2, P3H3, MMP20, ENKUR, VWC2, CST9L, PDCL2, OIT3, CD300LF, IRGM, DYNLT5, MMP21, CABCOCO1, CDC14C,
MGC12916, ATP8B4, RNASE2, TTYH1, CCDC24, GCG, GPR84, SNORD114-3, ELMO1, CLDN8, ASCL3, CABP2, ADGRA1, RERGL, CXorf65, SLC17A3, PLP1, NTRK1, DUOX2, PLCZ1, ZNF674, ZP1, MPND, MS4A6E, CXCL13,
EYS, TECRL, CD40LG, FSCN2, GPR65, SLC35F4, TPSB2, NDP, XIRP2, SFRP5, MGC27382, TIGIT, LRG1, LY75, SCN3A, HPR, LOC644656, NOS2, MYH6, PAK3, DNAI3, LOC340017, DEFB122, RPS8, HSH2D,
RP1L1, SELE, MNDA, ID1, IL7, NCKAP5, CRYGC, DYDC1, ENTHD1, PDILT, ACSM2B, C1orf87, ZCCHC13, LOC100288123, ITGB7, MIR646HG, UGT1A1, GASK1A, TCEAL7, APOBEC3G, EPS8L3, FEZF2, VAT1L, CXCL9, ZNF732,
OXT, SSTR1, B3GALT2, PCDH11X, CCR7, PLEKHA4, SPMIP2, USH2A, HPSE2, LRFN5, LOC339568, SYT4, SDR9C7, OLIG3, FGF16, CFAP57, SGCG, COL8A1, NKX6-2, H2BC1, FHOD3, CFHR5, TNNC2, MMP3, ZPBP2,
GIMAP2, MOV10L1, SPAG17, FBXO43, PNLIP, CDH5, CES5A, VENTXP1, STAG3L3, SCNN1D, SPNS3, KRT4, SPMIP3, INPP5J, SLC10A4, NPBWR2, RHBDL1, PPEF1, NLRP7, HSPB7, RANBP3L, SERPIND1, PRG2, IL17A, KRTAP4-11,
SSTR4, PCDHGA8, RAPSN, GALP, TRIM17, LOC401134, LOC441454, ASZ1, UMODL1, RD3, GNGT1, ATAD3C, FNDC4, GJA5, RNF5, CCDC83, KIRREL2, ASB5, CCDC140, MED24, KCNH4, ATP11C, CIMIP1, SNAP91, MEOX1,
SFTA3, LMX1A, HAVCR1, TRAT1, CCDC159, GRIN3A, FGF5, SLC6A12, TRHR, EBI3, LINC01555, MYO16, CLSTN2, NANOS2, PDZD9, TSPOAP1, ANXA10, MICAL1, BCHE, CMA1, NOP53, LOC100130331, FOXN1, KCNV2, ACSM3,
TSPYL6, PKD1L1-AS1, PLVAP, SLC17A6, CNIH2, SFMBT2, MYO1H, PABPC4L, PPP4R3C, TMEM150C, SLC45A1, PLXNB1, LOC440028, TTLL2, FBXL8, CD1D, NEUROG2, LY6G6E, STMN2, SAMD3, CRNN, SV2A, ST6GALNAC1, IPCEF1, DGCR5,
LOC283038, CIMIP2B, GALR2, ASIP, LINC01558, GALNT7, DLGAP3, SRRM5, ZNF662, PPP2R2D, IL12RB2, ADAM2, ATP4A, MEP1A, CRYBA1, CDHR1, SAXO2, WFDC12, LGI1, PLEKHA6, KRT222, SELPLG, CRX, MYL1, ARID3B,
BMX, CCL13, IRGC, CEACAM8, WIF1, AADAC, C20orf144, PKD1L1, DLEU7, RIGI, INSL5, RASA3, LIX1, LOC285593, WNT10B, LOC1720, LRRTM2, OR10A3, MEFV, PTPN22, CFAP97D1, TPRG1, DIRAS2, ELANE, LOC284661,
PGBDF, NRN1, MGC15885, DHX58, CLVS1, TMEM130, ARHGAP4, LOC100128288, MMP1, SCG3, LOC388942, GRK7, CAGE1, PCDH12, CHST9, ECRG4, C7orf33, FOSB, XKR4, CMPK2, DCDC2B, ANGPTL1, CAPZA3, FMO1, LRRC4C,
SCARNA2, JAM2, DGKB, HBE1, THY1, ZMYND12, TBC1D19, DHH, KRT13, NTN3, ABCA13, STAB2, SEMG2, RP1, H2BC13, UCN2, CCL21, MIXL1, PKDCC, KLRC4, IFI44L, FAM9A, PKDREJ, C1QTNF4, GADL1,
F2RL2, GPR3, GAS2, LRRK2, LCN1, DSG4, ERMN, TEX14, KCNC2, HSD17B8, PNOC, KRT77, IZUMO1, SPIC, FOLH1, ADGRF2P, EYA4, SOFU1, CA3, ASTN1, BASP1-AS1, DYDC2, POU6F2, LIPI, BATF2,
H3C3, CIMAP1D, MAT1A, HHLA1, HP, KCNJ1, LINC01816, NDST3, NEURL1B, PEG3-AS1, IQUB, SPMIP5, SPN, PGLYRP3, PRDM14, RSAD2, SELENOP, VAMP3, BTF3P11, CNTD1, NLRP6, PROP1, HMX1, PGAM2, KRT5,
TFDP3, SLC7A10, RNASE7, NTNG1, ANO5, NTF3, EXD1, HTR1B, FAM169BP, GABRP, LYPD1, POM121L9P, CYP2E1, ADAM6, NGFR, ABI3BP, GPNMB, FAM107A, IQCF2, LOC284379, PIK3AP1, LEFTY1, ZSCAN1, ANKRD45, MPIG6B,
RTP3, PVALB, EDNRB, LORICRIN, RTP4, RYR2, RBM11, MAK, SPI1, SOCS2, CLEC4A, AS3MT, RENBP, TMEM47, HDX, BMP10, DRC2, GCKR, ADH1C, LYPD3, SNAI3, NXPH1, TRPC6, GPR61, BTG4,
MRPL45P2, C8G, IL4, GNRH2, CDH12, GRIA3, IL2, NKAPL, ZFP92, CFAP95, HYAL6P, SLC25A47, BIRC3, LCN12, CALCA, C3P1, ACY1, LINC02878, DAPL1, H3C1, DPH3P1, SHISA2, RXFP2, CDH4, FETUB,
CRY2, FNDC8, RAB9BP1, GCK, KCNE3, CXCL11, RGS9BP, OPRD1, DGKI, MAMDC2, ZNF513, KLK11, CARNS1, LINC02877, CYP4F8, HHIPL1, ADCY8, PIK3CD-AS1, SNX8, FCGR1A, SELENBP1, CD1E, UNC45B, DMBX1, CD34,
LIMD2, HSD3B1, OLFM4, ATP2A3, CCL23, KLK15, SLC4A10, CCDC80, CNN1, LHCGR, GLT1D1, SH3GL2, SLC6A19, LOC730101, GZMK, THSD7B, GRK1, COX8C, MEOX2, CYP11B1, C1orf220, GDF10, AOX1, DUOXA1
